# Znf180 Znf347 Ppp1R2 Skmel147 GSE161385 2

Organism: Homo sapiens
Source: Enrichr library RNAseq Automatic GEO Signatures Human
Set type: genes differentially expressed between conditions of a GEO RNA-seq study

Up-regulated or higher (250):
ABLIM3, ADAM12, ADGRE5, ADPRHL1, AHRR, ALDH3B1, ALS2CL, AP2B1, ARID5B, ARSI, ARSJ, ATF3, ATP2B4, B3GALT1, B4GALT1, BHLHE40, BMF, BMP1, BSN, C22orf23, CADM1, CARD10, CBY1, CD276, CD74,
CDH6, CELSR3, CEP250, CFH, CHST3, CLDN4, CLSTN2, CLSTN3, CLU, COL1A1, COL5A1, COL5A2, CREB3L1, CREB5, CRISPLD2, CTSA, CTSD, CUEDC1, DAAM1, DACT1, DAG1, DAPK1, DCAKD, DCBLD1, DDR1,
DKK3, DNM1P51, DOP1B, DTNA, DUSP16, DUSP8, DUX4L50, EDIL3, EEF1A2, EPS8L2, EYA1, F2R, FAM13C, FAM234A, FAM78B, FAT4, FBN1, FKBP9, FLNB, FN1, FOSL2, GAA, GALNT12, GALNT2, GASK1B,
GBP1, GBP2, GFRA1, GPC1, GPR21, GRB10, GRIN2A, GRIP1, GSN, GXYLT2, H6PD, HAS3, HEG1, HGSNAT, HLA-A, HLA-B, HLA-C, HLA-DMA, HLA-DMB, HLA-DOA, HLA-DPB1, HLA-DQB1, HLA-DRA, HLA-DRB1, HLA-DRB3,
HLA-F, HSPA5, HSPB8, IFFO2, IFITM10, IL31RA, ILDR2, IQSEC1, IQSEC2, IRGQ, JARID2, JUND, JUP, KCNH1, KCTD21, KDM5B, KHNYN, KIAA1217, KIF13A, KLHL4, KRT15, KRT16, KRT80, L1CAM, LAMC1,
LFNG, LGALS3, LOXL2, LOXL4, LRP1, LRRC15, LTBP1, LURAP1L, LYST, MARK2, MATN2, MFNG, MFSD12, MICAL2, MICALL2, MID1, MMP2, MN1, MVP, MXD4, MYH9, MYO18A, MYO1E, MYOF, NAV1,
NCK2, NCR3LG1, NKIRAS2, NOTCH2, NOXA1, NPBWR1, NREP, NTN4, NUCB1, OLFML2A, OLFML2B, OPTN, ORAI3, P4HA2, PACS1, PAM, PARD3B, PBXIP1, PCDHB15, PCLO, PCYOX1L, PDLIM4, PHLDB2, PIK3R2, PIK3R3,
PLA2G6, PLBD2, PLD3, PLEKHG4B, PLXNB2, PLXNB3, PNPLA3, PRICKLE1, PRICKLE2, PRKCA, PRUNE2, PSD3, PSKH1, PTGFRN, PTPN21, PTPRJ, PTPRK, RAB11FIP1, RAB31, RALGDS, RASSF4, RHBDF1, RHOB, RIMBP3, RP11-456N14.6,
RP5-1187M17.10, RUNX2, SDC3, SEL1L3, SEMA3A, SEMA3B, SERPINH1, SH3BP4, SH3RF2, SIPA1L2, SLC35F1, SMAD3, SPARC, SPTAN1, STAT3, STC2, SYNJ2, SYNPO, SYTL2, TAP1, TAPBP, TFAP2A, TGFBI, TLN2, TMEM131L,
TMEM239, TMEM63B, TNC, TNIK, TPP1, TRAF1, TRANK1, TRIM16, TRIM2, TSC22D2, TTLL11, TTYH3, TUBA1A, TUBB2A, UBA7, UBE2H, VGLL4, VIPAS39, WBP1, WBP1L, ZBTB4, ZMIZ1, ZNF608, ZSCAN31, ZSWIM8

Down-regulated or lower (250):
RPS12, PRR4, MPP3, E2F6, MPP4, AURKA, ARG2, PNP, NEK4, TMEM97, PSMD2, CCT6A, BUB1, DENND11, RP5-1021I20.4, KLK10, RPA3, LPXN, ABCC6, LRRC59, TPTEP1, RPS6KA5, CCN2, RPIA, KAT2B,
TFDP1, CCDC34, CH507-9B2.9, TCP1, IL1B, ENOPH1, NOX4, NEMP1, PM20D2, SLC25A5, LRR1, AXL, NPM1, HMGN4, SNRPG, IL24, HAVCR2, SLC6A15, HMMR, CENPU, PHF10, NLRP3, ARHGAP11A, LYAR, STRBP,
TAS2R19, CKS1B, PRR11, HHEX, HSPBAP1, FKBP4, DKK1, SLC1A3, B4GALT6, SFR1, SLC44A1, MAD2L1, CNKSR2, VEPH1, FANCI, FST, CEP44, TMPO, DDAH1, TMEM70, ATF1, ETV4, CFAP251, AOX1, UBE2D2,
CDK17, ZNF20, RP11-176H8.1, CASP4, TXN, CENPC, CDK2, ADGRL4, CCDC81, ARHGEF28, GK, RHEBL1, PSAT1, FH, E2F5, KIAA1755, AMY2B, SSR3, MYH2, DHX15, MME, EMP1, ELK3, MYH4, WDR12,
C1orf141, IL11, TFPI2, LRRC8C, ATAD2, RCC1, PRDX1, RP11-1305N21.3, NEIL3, HSPE1, HSPD1, ZNF180, OR4A14P, TSR2, CCNB1, EXOSC9, RANBP1, POU5F2, GPR176, ODC1, LSM6, ITPRIPL1, RP11-343C2.11, FBXO5, GSTO1,
PSMA1, ZNF430, DCUN1D2, SKA3, STEAP1B, UBE2SP2, SERPINE2, ODAD2, PTMA, MT2A, SEH1L, EFCAB11, TGM2, NEK7, S1PR1, PSIP1, TARBP2, KIF2C, LMBR1, KRT86, GALNT13, PTDSS1, CCDC80, THAP12, CRK,
MAFF, H2AZ1, UBE2FP1, TM4SF1, HMGB2, MTBP, BRI3BP, NADK2, ITGB3BP, COA1, ETV5, CCT5, SNRPB, UAP1, NUF2, NUP37, ZCCHC4, CENPN, UBASH3B, CEP55, RAD18, RAN, TSN, RPP30, HNRNPAB,
ZNF684, MIXL1, CENPW, HMGN2, PRSS40A, HMGB1, NET1, HSP90AA1, BNIP3, AFG2A, ZNF826P, FOXD1, RCL1, SNX5, LSM2, SLC25A32, RRM2, MRGPRX4, CCT8, RUMY4, SCN5A, MCUB, POLE3, CCNB2, KPNA2,
ZBTB2, DDX18, E2F3, SLAMF9, SNAPC1, SPESP1, ZFAND6, MCTP1, CHRNA5, CKS2, SCML1, PABIR2, ZNF695, RPSAP52, AP3M1, RP11-701H24.9, SHE, ENOX2, CDCA4, LRTM3, TMEM154, POLR2H, CMC1, CENPI, H3-3B,
MRPL32, MYH8, IL18R1, STK3, TIPIN, ASNS, AP000866.1, SAAL1, CCNA2, MCL1, HAUS2, C12orf75, TIFA, CENPF, RCAN1, UCHL3, CTD-2311M21.2, NEGR1, MTPN, SLX1B, LDHB, MOSMO, RFX8, ZWINT, DLC1

Study: GSE161385
